Organism: Mus musculus
Source: Enrichr library RNAseq Automatic GEO Signatures Mouse
Set type: genes differentially expressed between conditions of a GEO RNA-seq study

Up-regulated or higher (250):
Abca2, Acsbg1, Acvrl1, Adarb1, Ahnak, Aim2, Akr1c12, Aldh1l2, Alpk2, Als2cl, Angptl6, Ankzf1, Antxr2, Anxa2, Anxa3, Appl2, Aqp9, Arfgef3, Arhgef11, Arid5a, Armcx4, Arpc5l, Arrb1, Atg9a, Atox1,
Atp2b4, B4galt1, Basp1, Batf3, Bcr, Bin2, Bsg, Ca8, Camk2n1, Capg, Capn2, Capn5, Cars1, Cask, Casr, Castor2, Cd74, Chchd10, Chmp4b, Cisd3, Clcn5, Cnot12, Coro1b, Coro7, Cotl1,
Coxfa4l3, Crabp2, Creb3l2, Ctla2a, Ctla2b, Cyb5a, Cyb5r1, Cyp11a1, Cyth4, Dgat2, Dock5, Dok2, Dtx1, Ecm1, Egln3, Ehbp1l1, Eif4ebp1, Elp6, Enah, Epb41l1, Erg28, F3, Fam162a, Fcrl2, Fes,
Fosl2, Foxp3, Furin, Gabbr1, Gale, Gatm, Gipc1, Gm16425, Gm17334, Gm19587, Gm2a, Gm9843, Gng2, Gnpda1, Golm1, Gpm6b, Gpr146, Gpr83, Gpt2, Gramd4, Gsn, Gstp1, Gstt2, H2-Q7, Hdgfl3,
Herpud1, Hip1, Hook2, Id2, Ikzf4, Il10, Il9, Inhba, Ints6l, Irs2, Itm2c, Jcad, Kctd14, Klf7, Klk8, Krtcap2, Lad1, Lama5, Lgals1, Lins1, Lonp1, Lpxn, Lrp1, Lta, Maf,
Map1b, Mapk11, Matk, Me2, Mib2, Miga1, Mpnd, Mpp2, Mpzl1, Mt1, Mtmr10, Mvd, Mxd4, Mxi1, Myl6, Myo1e, Nav1, Ncs1, Ndrg1, Ndrg2, Ndufv3, Nek6, Neurl3, Nop53, Tec,
Nt5e, Nupr1, Osbpl2, Otogl, P4ha2, Pck2, Pcx, Pdlim7, Pigr, Pik3c2b, Pik3r2, Pkp3, Pla2g12a, Plcd1, Pou2af1, Ppp2r3a, Ppt1, Prdm9, Prex1, Prnp, Prr13, Prrc1, Psph, Pstpip1, Ptpn5,
Ptprj, Rasa3, Rasgrp4, Rbfox2, Rec8, Repin1, Rgs11, Rhoq, Rnpep, RP23-145I16.3, Rpl17, Rpl18a, Rpl22l1, Rpl35a, Rpl38, Rplp1, Rplp2, Rps10, Rps15, Rps15a, Rps16, Rps18, Rps21, Rps23-ps1, Rps27a,
Rragd, S100a10, S1pr1, Sema4a, Serinc5, Sgk1, She, Slc16a3, Slc17a9, Slc3a2, Slc4a8, Slco4a1, Smox, Soat1, Socs3, Srgn, St6gal1, Stard10, Stc2, Sun2, Sytl1, Tcf25, Tent5a, Thra, Tiam1,
Tle1, Tmem176b, Tmtc2, Tnfrsf13b, Tnk2, Tnni1, Tnnt2, Trib3, Trim46, Trp53i11, Tspan9, Tspo, Tubb2b, Txnip, Ube2h, Ube2t, Ubl3, Ubl7, Unc13a, Vegfa, Vim, Vldlr, Zfp523, Zfp608, Zyx

Down-regulated or lower (250):
4930523C07Rik, Abhd2, Ablim1, Acsl5, Actn1, Adarb2, Adgre5, ADSS, Aff3, Ahctf1, Ammecr1, Apaf1, Atad1, Atad2, Atm, Atp8a1, B2m, B4galnt1, Bcl2l11, Bclaf1, Bcor, Bdp1, Bend3, Bst2, Ca2,
Calhm6, Ccdc50, Ccne2, Ccng1, Ccp110, Ccr7, Cd44, Cd96, Cdc73, Cdk12, Cmah, Ctse, Ctss, Cttnbp2nl, Cyld, Dbnl, Dcp2, Ddias, Dek, Dhx9, Dio2, Dis3, Dr1, Drosha, Dtx3l,
E2f7, E2f8, Edem1, Eif4g2, Eif5a2, Elk4, Elp1, Eml4, Eno3, Entpd1, Eps15, Erap1, Esyt2, F830016B08Rik, Fam3c, Fas, Fen1, Fmnl2, Fryl, Gadd45b, Galnt7, Gbp10, Gbp2, Gbp3, Gbp4,
Gbp5, Gbp6, Gbp7, Gbp8, Gbp9, Gfod1, Gfpt1, Glipr1, Gm11992, Gm12185, Gm12250, Gm12715, Gm3512, Gm5970, Gng12, Gnptab, Gsap, Gsdmd, Gtf3c5, Gtse1, Gvin-ps6, Gvin1, Gvin3, H2-Q4, H2-T22,
H2-T23, Hat1, Heatr1, Hells, Hivep1, Hmgxb4, Hspd1, Ifi203, Ifi27l2a, Ifi47, Igtp, Iigp1, Iigp1c, Ikbke, Ikzf2, Il12a, Il12rb1, Il15ra, Il2rg, Rif1, Insl6, Irag2, Irf1, Irf2, Irgm2, Itgb1,
Itgb7, Jade2, Katna1, Kpna3, L3mbtl3, Lgals3bp, Litaf, Lpgat1, Lrig1, Lsp1, Ly6e, Ly75, Lyrm7, Man2a1, Mapre2, Mat2a, Max, Mbnl1, Mdfic, Mdm2, Mdn1, Med14, Mki67, Mlkl, Mndal,
Mov10, mt-Atp8, Mtap, Mxd1, Mycbp2, Nmi, Naa50, Nampt, Ncapg2, Ndc1, Neu3, Nfix, Nifk, Nopchap1, Nr4a3, Nuak2, Nucks1, Nufip1, Ogfr, Otud4, Parp10, Parp14, Parp9, Pdia3, Phc2,
Phf6, Plaat3, Polr2a, Polr2g, Ppip5k2, Psmb10, Psmb8, Psmb9, Psme1, Psme2, Pspc1, Pten, Ptpn11, Pus10, Rab8b, Ranbp2, Rbm43, Rfx7, Rmdn3, Rrm1, Rsl24d1, Scfd1, Seh1l, Serpinb9, Serpine2,
Sf3b3, Sfmbt1, Sgpp1, Skil, Slain1, Slc19a2, Slc23a2, Slc37a1, Slc43a1, Smarca5, Smarcc1, Sntb1, Sp140, St14, Stat1, Stk4, Tap1, Tap2, Tapbp, Tapbpl, Tasor2, Tbc1d4, Tcf12, Tfrc, Tgtp1,
Tgtp2, Them6, Tmem168, Tmem229b, Tnfrsf14, Tnfsf8, Top2a, Tpst1, Trim30a, Trp53inp1, Tspan2, Uba7, Ube2l6, Ube4a, Urb1, Usp18, Usp34, Utp20, Vav3, Xpo5, Zbtb32, Zc3h7b, Zfp280b, Zfp281

Gene list: Irf1-Deficient Th9 Presence Ifn-Gamma GSE96818 1
Study: GSE96818
